# Isoquercetin

Organism: Homo sapiens
Source: Enrichr library LINCS L1000 Chem Pert Consensus Sigs
Set type: genes differentially expressed after treatment with a drug or compound
Resource: https://maayanlab.cloud/sigcom-lincs/#/Download

Up-regulated or higher (247):
TMT1A, ACAT2, CAPN3, AK4, SQLE, XBP1, FN1, FGG, AMIGO2, FABP5, WIPI1, C3, KLHL21, LTF, DUSP3, CPEB1, A2M, CHI3L1, GABRE, SERPINI1, TSPAN13, NOTCH1, MTCL1, MBP, LSM5,
SPIN1, CCL4, KRT14, ORM1, PLLP, NCDN, DHCR24, HEATR1, PTGIS, SELENOP, GNAS, SERPINA1, SCNN1B, SOD2, NES, AUTS2, BEX4, SLC24A3, C4BPA, IFI27, GLUL, PTN, HMGA1, PPP1R16B, GABRP,
KRT15, TCL1A, GFAP, TAPBP, PLS3, EPHX1, RBP4, HLA-C, AQP5, RRAGC, PRSS21, RNH1, ITM2A, MYH11, NRCAM, FABP4, KANK1, OLFML3, CDV3, PFN2, HEY1, MNAT1, NPY1R, KCNJ2, KRT17,
ARMCX2, SLIT2, DSG3, DENND1B, LDB2, CHRDL1, DUSP22, RPIA, WASF2, LMO4, MYC, GPC3, PIK3C3, IFITM1, CXCL14, PFKFB3, PAFAH1B1, INSIG1, CELSR2, STC2, POLR2I, WEE1, PDP1, CRYAB, BTG2,
CD52, HOMER1, RNASE1, ITPKB, TNS1, FASN, BCL3, WIF1, APOL1, IL32, POLR2A, VSNL1, ABCA5, STK26, ENC1, AKR1C1, PPP1R1A, DOK5, AKR1C2, ANO1, SSX2IP, MET, SERPING1, RFTN1, SLC20A1,
ATP9A, TFPI2, VAMP1, PTHLH, PTX3, ZBTB38, GPNMB, CRK, MGLL, RUBCNL, SERPINF1, SERPINA3, SCD, MMD, ACKR3, SLC17A7, KLF6, AQP1, QDPR, NTRK2, PODXL, CXCL9, HP, MAPK6, LYZ,
FDFT1, S100A11, BHLHE40, FABP7, PLAAT4, SUSD6, HBB, MUC5AC, SASH1, STEAP3, RGS4, ZBTB18, C1QA, FEZ1, PLAAT3, SAA4, PROM1, GOLGA8A, GPRC5B, LAP3, SEC14L1, COX7A1, TRPS1, KRT5, IPO7,
CFB, FGA, CYB5R2, CA12, ENPP1, MXRA7, CES1, SMAD7, SLPI, CRABP1, OSBPL1A, BEX1, MGST3, PPM1H, CA2, TNIP1, RPS27L, GPD1, CAMK2N1, PTGDS, ADM, ABHD6, UGCG, MTERF3, ARHGEF6,
TRIM29, IER3, NRN1, ZYX, MSMO1, NNMT, S100P, ZIC1, TIMP1, NRIP1, IL17RB, TF, LYPLA1, TPBG, MMP9, C1QB, PLEKHB1, TACSTD2, SPRY2, SMC1A, PFDN4, FCN3, KDM7A, KRT23, CXCL8,
C2CD5, KRT19, NPC1, SERPINA5, CHMP2A, CD53, MSN, FAM107A, RBBP8, FGB, IDO1, ARPP19, KIF5C, RAB22A, ALB, SEL1L3, ALDOC, RAP2A, NPTX1, VSIG4, LTBP2, DUSP6

Down-regulated or lower (245):
ABHD11, ACAA1, ACADVL, ACE2, ADA, ALDH1A2, ANKRD10, AOC1, ARID4B, BANK1, BBS4, BCHE, BDNF, BPHL, BRINP3, CASP8, CCN3, CCNB1, CCNB1IP1, CD1B, CD1C, CD1D, CD1E, CD302, CD8A,
CD99, CDC42EP3, CDH17, CDH6, CDK6, CDK7, CEBPZ, CENPE, CEP55, CEP70, CFHR5, CHGA, CHGB, CHL1, CHST15, CLCA1, CNPY3, COG2, COL3A1, COL4A3, COL5A2, CORIN, CPVL, CR2, CREG1,
CROT, CSGALNACT1, CSTA, CXCL5, DAAM1, DEFA5, DEFA6, DEGS1, DNTT, DPP4, DZIP1, EAF2, EAPP, EDNRB, EFEMP1, EIF1AY, ELOVL4, ELP5, ENAH, EPB41L3, EPHB2, EPHX2, EXT1, F2R, FABP6,
FAM13A, FASTKD5, FBXL12, FCER1A, FHOD3, FIS1, FSD1, FZD7, GATA6, GCAT, GCG, GLA, GNMT, GPR183, GSDMB, GSTA4, GSTT1, HEBP1, HEPH, HMG20B, HMGB2, HOXC6, HPSE, HSD3B2, ID4,
IDH3A, IFT20, IFT57, IL13RA1, IL27RA, ITK, KCNN2, KDM5D, KLK2, LAMA4, LAMB1, LAMB2, LEF1, LGALS2, LGSN, LRRC19, MAGEA1, MAGEA12, MAGEA3, MAGEA4, MAGEA6, MAGEB2, MAP3K5, MAP9, MAST2,
MATN2, MB, MDK, MEIS2, MFF, MGST2, MIPEP, MMP12, MSMB, MT1M, MYOF, NAAA, NAT1, NAXD, NCAPD3, NCF2, NEIL3, NEK2, NID1, NID2, NINL, NLGN4X, NQO2, NR2F1, NR4A2,
NRP1, NT5DC2, NUP85, NUSAP1, NVL, OGN, OLFM4, OSR2, P3H2, PACSIN2, PAGE4, PALLD, PAPSS2, PBX3, PCSK1, PDE10A, PDGFD, PDHX, PDZRN3, PFKM, PFKP, PGAP1, PIEZO1, PITPNC1, PKP2,
PLA2G2A, PLCL1, PLS1, PON3, PRKACB, PRKCA, PRPF4, PTGS1, PWP1, RAD51C, RAI2, RAMP1, RASGRP2, RCBTB2, REG1A, REG1B, REG3A, RFC2, RGS13, RPAP3, RRM2, RRP12, S100A7, SERPINB9, SERPINE2,
SHOX2, SI, SLC16A4, SLC2A5, SLC31A1, SLC3A1, SOAT1, SOSTDC1, SPEN, SPINK4, SPON1, SPON2, SPTSSA, STON1, SUSD5, SVIL, TBC1D31, TGFB2, TKTL1, TLR4, TMEM106C, TMEM135, TMEM14A, TMEM176B, TNFRSF10B,
TNFRSF11B, TP53I3, TRAPPC12, TSHR, TSPAN12, TSPAN4, TSPAN8, TXNL4B, TYRP1, UCKL1, UCP2, USP9Y, VCAN, VDR, VPS28, WLS, WNT4, YME1L1, ZNF266, ZNHIT6
